Set: LJP008 MCF7 24H-azacitidine-10
Species: Homo sapiens
Database: Enrichr library LINCS L1000 Chem Pert
Set type: genes differentially expressed after treatment with a drug or compound
Resource: https://clue.io/

Up-regulated or higher (73):
- ADM (adrenomedullin)
- AKR1B10 (aldo-keto reductase family 1 member B10)
- ARHGEF2 (Rho/Rac guanine nucleotide exchange factor 2)
- ASNS (asparagine synthetase (glutamine-hydrolyzing))
- BEX1 (brain expressed X-linked 1)
- BOP1 (BOP1 ribosomal biogenesis factor)
- BRD4 (bromodomain containing 4)
- CBS (cystathionine beta-synthase)
- CCND2 (cyclin D2)
- CD164 (CD164 molecule)
- CHERP (calcium homeostasis endoplasmic reticulum protein)
- CLC (Charcot-Leyden crystal galectin)
- COMP (cartilage oligomeric matrix protein)
- CREB3L2 (cAMP responsive element binding protein 3 like 2)
- DARS1 (aspartyl-tRNA synthetase 1)
- DDIT4 (DNA damage inducible transcript 4)
- DDX21 (DExD-box helicase 21)
- EPRS1 (glutamyl-prolyl-tRNA synthetase 1)
- EXOSC4 (exosome component 4)
- FHL1 (four and a half LIM domains 1)
- FKBP11 (FKBP prolyl isomerase 11)
- FNTA (farnesyltransferase, CAAX box, subunit alpha)
- GCLC (glutamate-cysteine ligase catalytic subunit)
- GZMB (granzyme B)
- GZMH (granzyme H)
- HMGCS2 (3-hydroxy-3-methylglutaryl-CoA synthase 2)
- HSPA6 (heat shock protein family A (Hsp70) member 6)
- IFRD1 (interferon related developmental regulator 1)
- JUN (Jun proto-oncogene, AP-1 transcription factor subunit)
- KLK5 (kallikrein related peptidase 5)
- LGALS4 (galectin 4)
- MFAP5 (microfibril associated protein 5)
- MT1E (metallothionein 1E)
- MT1F (metallothionein 1F)
- MT1G (metallothionein 1G)
- MT1HL1 (metallothionein 1H like 1)
- MT1X (metallothionein 1X)
- NFIL3 (nuclear factor, interleukin 3 regulated)
- NFKBIA (NFKB inhibitor alpha)
- NKG7 (natural killer cell granule protein 7)
- NOTCH1 (notch receptor 1)
- NUPR1 (nuclear protein 1, transcriptional regulator)
- PALLD (palladin, cytoskeletal associated protein)
- PHGDH (phosphoglycerate dehydrogenase)
- PKD1P1 (polycystin 1, transient receptor potential channel interacting pseudogene 1)
- PSAT1 (phosphoserine aminotransferase 1)
- QKI (QKI, KH domain containing RNA binding)
- RCAN1 (regulator of calcineurin 1)
- S100A8 (S100 calcium binding protein A8)
- S100P (S100 calcium binding protein P)
- SLC16A1 (solute carrier family 16 member 1)
- SLC35F2 (solute carrier family 35 member F2)
- SLC39A14 (solute carrier family 39 member 14)
- SLC3A2 (solute carrier family 3 member 2)
- SLC7A1 (solute carrier family 7 member 1)
- SLC7A5 (solute carrier family 7 member 5)
- SOCS2 (suppressor of cytokine signaling 2)
- SON (SON DNA and RNA binding protein)
- SQSTM1 (sequestosome 1)
- SYNCRIP (synaptotagmin binding cytoplasmic RNA interacting protein)
- TATDN2 (TatD DNase domain containing 2)
- TCERG1 (transcription elongation regulator 1)
- TGFBR3 (transforming growth factor beta receptor 3)
- TM9SF3 (transmembrane 9 superfamily member 3)
- TMEM87A (transmembrane protein 87A)
- TSC22D3 (TSC22 domain family member 3)
- TSKU (tsukushi, small leucine rich proteoglycan)
- UTP14A (UTP14A small subunit processome component)
- VDAC1 (voltage dependent anion channel 1)
- YARS1 (tyrosyl-tRNA synthetase 1)
- YME1L1 (YME1 like 1 ATPase)
- ZC3H15 (zinc finger CCCH-type containing 15)
- ZIC1 (Zic family zinc finger 1)

Down-regulated or lower (113):
ACP3 ADD3 AGA AGR2 ALCAM ALDH1A2 ANK2 ARHGDIB ARL3 BZW2 CA12 CAPN1 CCND1 CDKN2C CETN2 CLDN3 COL1A2 CORO1A CP CRIP2 CRYZ CSTA DHRS2 DLK1 DNAJC12
EMP1 EMP2 ESR1 FABP7 FAS G0S2 GALNT6 GATA3 GDE1 GHR GJA1 GLRX GNG11 GREB1 GULP1 GUSBP3 H2BC5 H2BC8 HERPUD1 HMG20B HOXC6 HS3ST1 HSPA8 IER3 INSIG1
IRX5 ISOC1 ITGAE ITPR1 KHDRBS3 KIF14 KIF20A KRT13 KRT19 LGALS3BP LOC100505650 MAN1A1 MANSC1 MLF1 MPC2 MREG MUC1 MYOF NEK2 NETO2 NHERF1 NME5 NPY1R NR2F1 NR2F2
NREP NSG1 OLFM1 PDE10A PLAAT4 PLCB1 PRDX3 PRKAR2B RAC2 RETREG1 RGS4 SCGB1D2 SCGB2A2 SCNN1A SERPINA1 SH3BGRL SLC19A2 SLC25A14 SMARCE1 ST3GAL6 STMN1 STS SYBU TARDBP TCTN1
TFPI2 TLE5 TMSB15A TNFSF10 TOP2A TRIB2 TSPAN13 TSPAN6 TUBB UCP2 VCAN ZDHHC6 ZNF185
